Gene list: BF-63-NG22_1uM
Species: Homo sapiens
Database: Harmonizome dataset NIBR DRUG-seq U2OS MoA Box Gene Expression Profiles
Description: Dose=1uM, Tankyrase 2 (TNKS2) Inhibitors;Tankyrase 1 (TNKS1) Inhibitors targeting TNKS, TNKS2 (Novartis, 2726824)
Link: https://pubchem.ncbi.nlm.nih.gov/compound/2726824
Set type: drug perturbation
Association: gene-drug perturbation associations by differential expression of gene following drug perturbation
Measurement: gene expression by RNA-seq

Increased expression (1):
- GNAS (GNAS complex locus)

Decreased expression (1):
ZMYM3
